# Olodaterol

Organism: Homo sapiens
Source: Harmonizome dataset DeepCoverMOA Drug Mechanisms of Action
Set type: drug perturbation
Association: gene-small molecule associations by differential expression of gene following small molecule perturbation
Measurement: protein expression by mass spectrometry

A member of the class of benzoxazine that is 6-hydroxy-1,4-benzoxazin-3-one in which the hydrogen at position 4 is replaced by a (1R)-1-hydroxy-2-{[1-(4-methoxyphenyl)-2-methylpropan-2-yl]amino}ethyl group. Used (as its hydrochloride salt) for long-term treatment of airflow obstruction in patients with chronic obstructive pulmonary disease including chronic bronchitis and/or emphysema. (Chemical Entities of Biological Interest Ontology, CHEBI_82700)

High expression (100):
- MYH3 (myosin heavy chain 3)
- TNNC2 (troponin C2, fast skeletal type)
- CFD (complement factor D)
- FN1 (fibronectin 1)
- MYH13 (myosin heavy chain 13)
- ADGRV1 (adhesion G protein-coupled receptor V1)
- F13A1 (coagulation factor XIII A chain)
- PIP (prolactin induced protein)
- FTL (ferritin light chain)
- TNFAIP1 (TNF alpha induced protein 1)
- AKR1C3 (aldo-keto reductase family 1 member C3)
- MEST (mesoderm specific transcript)
- NRP1 (neuropilin 1)
- PRKD3 (protein kinase D3)
- ZDHHC12 (zDHHC palmitoyltransferase 12)
- TPGS2 (tubulin polyglutamylase complex subunit 2)
- CARD8 (caspase recruitment domain family member 8)
- SLC39A11 (solute carrier family 39 member 11)
- LMOD1 (leiomodin 1)
- ALDH1A1 (aldehyde dehydrogenase 1 family member A1)
- ZNRF2 (zinc and ring finger 2)
- RHOQ (ras homolog family member Q)
- DMGDH (dimethylglycine dehydrogenase)
- CST6 (cystatin E/M)
- TFAP2A (transcription factor AP-2 alpha)
- KPTN (kaptin, actin binding protein)
- ALG3 (ALG3 alpha-1,3- mannosyltransferase)
- LCP1 (lymphocyte cytosolic protein 1)
- RNPEPL1 (arginyl aminopeptidase like 1)
- ENO1 (enolase 1)
- SELENOT (selenoprotein T)
- TCIRG1 (T cell immune regulator 1, ATPase H+ transporting V0 subunit a3)
- MAFK (MAF bZIP transcription factor K)
- AGAP2 (ArfGAP with GTPase domain, ankyrin repeat and PH domain 2)
- BEND7 (BEN domain containing 7)
- TSPAN9 (tetraspanin 9)
- SYNE1 (spectrin repeat containing nuclear envelope protein 1)
- ABCA7 (ATP binding cassette subfamily A member 7)
- BBS1 (Bardet-Biedl syndrome 1)
- CBLB (Cbl proto-oncogene B)
- RTN2 (reticulon 2)
- DEGS1 (delta 4-desaturase, sphingolipid 1)
- CCDC91 (coiled-coil domain containing 91)
- RFNG (RFNG O-fucosylpeptide 3-beta-N-acetylglucosaminyltransferase)
- FAM133A (family with sequence similarity 133 member A)
- ALAD (aminolevulinate dehydratase)
- TEN1 (TEN1 subunit of CST complex)
- MED12L (mediator complex subunit 12L)
- MBOAT2 (membrane bound glycerophospholipid O-acyltransferase 2)
- ADCK1 (aarF domain containing kinase 1)
- SLC71A2 (solute carrier family 71 member 2)
- PIK3C2B (phosphatidylinositol-4-phosphate 3-kinase catalytic subunit type 2 beta)
- ODF2L (outer dense fiber of sperm tails 2 like)
- PFN2 (profilin 2)
- LSM10 (LSM10, U7 small nuclear RNA associated)
- HAL (histidine ammonia-lyase)
- SRF (serum response factor)
- PHLDB3 (pleckstrin homology like domain family B member 3)
- ZNF511 (zinc finger protein 511)
- SLC2A3 (solute carrier family 2 member 3)
- NKD2 (NKD inhibitor of Wnt signaling pathway 2)
- MEGF6 (multiple EGF like domains 6)
- SCARA3 (scavenger receptor class A member 3)
- SOCS2 (suppressor of cytokine signaling 2)
- FHIP1A (FHF complex subunit HOOK interacting protein 1A)
- AFG1L (AFG1 like ATPase)
- HDIP1 (HDAC and MIER1 interacting protein 1)
- TROAP (trophinin associated protein)
- RPGR (retinitis pigmentosa GTPase regulator)
- TSPAN4 (tetraspanin 4)
- LANCL3 (LanC like family member 3)
- RBM48 (RNA binding motif protein 48)
- LMF2 (lipase maturation factor 2)
- MBTD1 (mbt domain containing 1)
- TAGLN (transgelin)
- BTBD8 (BTB domain containing 8)
- GPRC5B (G protein-coupled receptor class C group 5 member B)
- FAM161A (FAM161 centrosomal protein A)
- SNTB1 (syntrophin beta 1)
- PLPP6 (phospholipid phosphatase 6)
- LMTK2 (lemur tail kinase 2)
- TFR2 (transferrin receptor 2)
- NFE2L3 (NFE2 like bZIP transcription factor 3)
- NAA80 (N-alpha-acetyltransferase 80, NatH catalytic subunit)
- PET117 (PET117 cytochrome c oxidase chaperone)
- ARL6IP6 (ARF like GTPase 6 interacting protein 6)
- PITX1 (paired like homeodomain 1)
- MYADM (myeloid associated differentiation marker)
- ING4 (inhibitor of growth family member 4)
- RUSC2 (RUN and SH3 domain containing 2)
- HIKESHI (heat shock protein nuclear import factor hikeshi)
- RCAN1 (regulator of calcineurin 1)
- LRRC8B (leucine rich repeat containing 8 VRAC subunit B)
- TMEM102 (transmembrane protein 102)
- SLC38A12 (solute carrier family 38 member 12)
- EPHA1 (EPH receptor A1)
- FZD1 (frizzled class receptor 1)
- GXYLT1 (glucoside xylosyltransferase 1)
- DTNBP1 (dystrobrevin binding protein 1)
- OSBPL7 (oxysterol binding protein like 7)

Low expression (100):
CKM, SET, RPL26, ZNF175, B2M, SEPTIN4, TMEM184C, HNRNPK, PTPRD, VPS37B, ATE1, SLC16A3, COA4, TNNI3, PLAUR, DDIT4, PFAS, ADGRF1, MT-ATP6, CMC4, E2F8, ITGB2, SEMA4F, NAA38, JPT1,
HLA-E, FKBP1A, SSNA1, WHR1, ZFHX4, PAIP2, DNASE1L1, C5orf34, SLC10A4, TECR, MCFD2, CRTC3, GSKIP, RBPJL, RIBC2, PPT2, CD81, SOCS7, TACSTD2, WDR25, SYNE4, DPYSL2, COX20, VMA12, PRKAA2,
SDHAF4, XTBD1, FRY, KHK, TLE1, EIF5A2, SF3B5, GPATCH4, POLR1G, CYP27B1, ARG2, TRIM23, TNFRSF10D, GALNT14, TIMM8A, TBP, TTLL4, ZNF276, ATXN1L, IMMP2L, PMF1, PPCDC, RASGRP2, OASL, TESC,
ADIRF, RPL35A, NUDT14, MED8, EVA1C, TCOF1, MAGEE1, INPP4B, MEX3A, MSX1, TMEM14C, TMEM175, TBC1D22B, IFT70A, PEA15, NOTCH3, UBE2E2, CDX2, PDZD11, AP1S2, TOMM5, VAMP4, SMC1B, PEX19, ABHD15

Link: https://pubchem.ncbi.nlm.nih.gov/compound/11504295
